# CRCGN015_MCF10A.WT.HP_24H:P14

Organism: Homo sapiens
Source: Harmonizome dataset Carcinogenome Chemical Perturbation Carcinogenicity Signatures
Set type: small molecule perturbation
Association: gene-small molecule perturbation associations by differential expression of gene following small molecule perturbation
Measurement: gene expression by L1000 assay

uracil mustard 33.81 um perturbation at 24 h in MCF10A.WT.HP (Carcinogenome)

Increased expression (188):
CDPF1, RGS2, ST6GALNAC2, DDB2, INPP4B, HERC6, POLD4, LRP10, FHL2, INPP1, FAT1, BAX, RELB, CEMIP2, PTPN1, SPAG4, ZNF586, TRIM22, ADO, PTGS2, SLC2A6, DUSP14, GRN, MX1, AGR2,
CNRIP1, TGFBR2, DENND2D, ISG15, EPHA2, TICAM1, OAS2, IRF9, IFI6, ECH1, PHLDA3, TNFRSF10B, PMP22, OAS3, IFIT3, OPTN, IRF7, PLK3, NUCB2, DECR1, RHBDF1, RTP4, TSPAN1, MUC1, GPR87,
DDX60, SAMD9, TNS4, STAT1, CYB5R1, SERPINB7, KRT34, SPRR1B, ZMAT3, KLHL21, SLC35A3, ADRB2, KRT6A, ITPKC, LIMK2, STXBP1, RPS27L, TMEM59, SESN1, IFIT2, OAS1, IFI44L, ATP6V1E1, TMEM40, DNAJB2,
KRT16, DSG3, MST1R, KRT6B, SLC10A3, ZNF14, GJB5, PIEZO2, NOP10, YPEL5, ORMDL2, OASL, SERPINE1, ANXA4, APOL6, CCDC90B, CTSV, CREB5, STX12, SRC, MLLT11, KCNA5, ZNF224, NRIP1, UBE2L6,
TRIM45, TCTN1, PTHLH, TUFT1, AEN, NSDHL, CTF1, LYPD3, MUC13, TP53I3, SPATA20, RIGI, PLBD1, PTPRE, EML2, ZNF365, POC1B-GALNT4, SLC9A1, PYCARD, MAFF, ABCA12, ZNF432, KIAA0040, DGKA, FASN,
SPRR1A, MVP, ZNF350, IFIT5, INF2, ZNF134, FILIP1L, ZNF544, ZBED2, CALCOCO1, FERRY3, YIPF1, IFI44, GLRX, BCAS1, ZNF548, XAF1, SIRT2, ZNF85, TRIAP1, ITGB4, ARHGEF5, PSG7, F3, TGFA,
LIF, EFS, DDR1, NRBF2, BNC1, COPZ2, CRYAB, SLC12A2, TSG101, TOPBP1, RASSF2, SUGCT, SEC14L2, LOC102724428, MINDY1, IFIT1, CHRNB1, KLK5, TGM1, LDHD, MOBP, NIT1, MOG, CCP110, PPP1R13L,
DNASE1L1, LAX1, TRIM21, F2RL1, SLC2A9, PKP1, PCDHGA5, TUBB6, IFI35, TNFRSF10D, DUSP11, SKIC2, PYGL

Decreased expression (161):
CCNB2, UBE2C, CDC20, KIF20A, PSRC1, LBR, PLK1, THAP11, TOP2A, AURKA, CENPA, CD320, KIF4A, KIF14, BIRC5, HMMR, DEPDC1, CDCA8, CCNA2, COG2, MRPS2, DDIT4, PIMREG, CDCA3, NEK2,
PARP1, TMEM109, MRPL12, HJURP, DLGAP5, CCNB1, STXBP2, PTTG1, ASPM, TPX2, CETN3, MSN, NEIL3, YKT6, G3BP1, CCNF, KIF23, CDC25C, CDC25B, SPAG5, KIF15, HMGB2, SPC25, DBF4, PPP2R3C,
TTK, CDKN3, CEP55, OIP5, NCAPD2, PYCR1, USP13, CIAPIN1, CDK4, TKT, CD44, RPIA, KIF18A, SPDL1, FOXM1, NCAPH, ERAL1, TACC3, ALG3, UBE2S, ERCC6L, HNRNPM, ADISSP, NDC80, MKI67,
HNRNPA2B1, MAP3K4, ARHGAP11A, FBXO5, ANKRD10, BICRAL, EIF4G1, TDP1, CKAP5, CENPF, TROAP, TCOF1, KPNA2, LSM6, POLDIP2, HMGN4, SNRPA, CEBPA, SEC61G, NUSAP1, CBR3, NLRP4, KIF11, PSMG1, RACGAP1,
SMARCD2, NOC4L, NTHL1, SLC5A6, MRPS18B, CNOT8, PBK, ARID4B, NUP93, MTERF3, HDAC2, BORA, CTNNAL1, HSPA1A, KDM1A, NUDT6, SKA1, SUMF2, TSPAN7, KIF22, APPL1, CDC23, MAGEA2B, MDC1, LPGAT1,
HEATR3, DTD1, MRPL37, CD81, PRC1, GNPDA1, RBM14-RBM4, TRIM28, CDCA4, CADPS2, MYLIP, NOP16, AURKB, AKT1, WRAP53, ARHGAP10, BOP1, SAP30L, DEK, DPH2, MAD2L1, USP22, CARM1, NIPSNAP2, GTPBP6,
DNAAF2, HSPD1, PRPF8, TMPO, TSKU, PAGR1, DCAF7, TATDN2, DNM1, TBL1XR1, SMARCC1
